Organism: Mus musculus (genes given as human orthologs)
Source: Harmonizome dataset RummaGEO Gene Perturbation Signatures
Set type: gene perturbation
Association: gene-gene perturbation associations by differential expression of genes across RNA-seq samples from NCBI GEO
Measurement: gene expression by RNA-seq

Increased expression (624):
ABCB10, ABCF2, ABHD17A, ABTB2, ACBD6, ACIN1, ACOT7, ACTN4, ACTR1A, ACTR5, ADAMTS1, ADAT3, ADRM1, ADSL, AGPAT1, AGPAT2, AGPAT3, AJUBA, AKAP1, AKT1S1, AMFR, AMOTL2, AMPD2, ANAPC2, ANKRD9,
AQP8, ARF6, ARFGAP2, ARHGAP27, ARHGAP39, ARHGEF16, ARL2BP, ARPIN, ASB6, ASDURF, ASH2L, ATF6B, ATIC, ATP13A1, ATP5F1D, ATPAF2, AXIN1, AXL, B4GALNT3, B4GALT2, BAP1, BASP1, BCAR1, BCL7A, BLMH,
BOP1, BRD2, BRI3BP, BTC, BUD23, BYSL, C11orf68, C6orf136, CACTIN, CADM4, CALR, CAPN15, CARD10, CARM1, CARNS1, CARS1, CARS2, CASC3, CASTOR1, CBX2, CCAR2, CCDC117, CCDC85B, CCDC85C, CCDC86,
CCHCR1, CCN1, CCT3, CCT7, CDC23, CDC25A, CDC34, CDC37, CDC42BPG, CDCP1, CELSR2, CEP170B, CFAP298, CGN, CHD1L, CHERP, CHLSN, CITED2, CLDN12, CLDN3, CLDN7, CLPB, CLPP, CLPTM1, CLSTN1,
CLTB, CLUH, CNOT11, COA7, COBL, COG8, COIL, COLGALT1, COPS7A, COX11, CPOX, CPSF1, CXXC1, CYC1, DAP3, DAPK3, DCAF15, DCBLD1, DDX27, DDX49, DDX51, DDX56, DGKZ, DHODH, DHX16,
DHX30, DHX32, DHX37, DLK2, DLST, DMRTA2, DNAJC11, DNTTIP2, DOHH, DOK7, DOT1L, DPH2, DPP3, DRAP1, DTD1, DUS1L, DUS3L, E2F4, EAF1, ECD, EEF1A1, EFTUD2, EHD1, EHMT2, EI24,
EIF2B2, EIF2B3, EIF2B4, EIF2S3, EIF3D, EIF3G, EIF4A3, EIF5, EIF6, EML3, ENKD1, ENOPH1, EPHA2, EPHA4, EPHA8, EPN1, EPN3, EPOP, ERAL1, ERBB2, ERCC2, ERCC8, ESRP2, EXOSC1, FAAP24,
FADS3, FAM149A, FAM53A, FANCE, FARSA, FASTKD4, FBXO31, FBXO34, FBXO46, FBXW4, FEZ2, FHOD1, FITM2, FKBP4, FKRP, FN3KRP, FOXP4, FOXRED1, FPGS, FXR2, FZD9, FZR1, G3BP1, GADD45B, GART,
GAS2L1, GATA4, GATAD2A, GCK, GCN1, GEMIN5, GET3, GFER, GFOD2, GGA1, GIT1, GJB4, GNA11, GNL2, GNL3, GPAT4, GPC4, GPRC5A, GPS1, GPS2, GRHL2, GRHL3, GRWD1, GSPT1, GTF2F1,
H2AJ, HBS1L, HDGFL2, HGH1, HIP1R, HNRNPL, HPS4, HPS6, HS2ST1, HSDL1, HSF1, HSPBP1, HYAL2, HYOU1, IDH3B, IDH3G, IFRD2, IGSF9, IL17D, IMP4, IMPDH1, IMPDH2, INO80E, INTS1, INTS11,
INTS15, INTS3, IPO4, IRF2BP1, ISYNA1, ITGA7, ITPRIPL2, JAG2, JOSD1, KANSL2, KARS1, KAT2A, KATNB1, KDM1B, KHSRP, KIAA2013, KIF1C, KLC1, KLC2, KLF16, KLHL23, KLK10, KRT16, KRT80, KTI12,
L2HGDH, L3MBTL2, LANCL3, LARGE2, LETM1, LINGO3, LLGL2, LMNB2, LOXL4, LPCAT4, LRFN4, LRP10, LRRC47, LRRC59, MAFK, MAOA, MAP1S, MAP2K2, MAP2K3, MAP3K11, MAP6, MAP7D1, MAPK12, MAPKAPK5, MARK3,
MARS1, MARS2, MAT2A, MBD3, MCC, MCRIP2, MECR, MED17, MED9, MEN1, METTL13, MFHAS1, MGAT4B, MIDN, MIEF2, MIPEP, MISP3, MKX, MLF2, MON1A, MPRIP, MPV17L2, MPZL3, MRGPRE, MRI1,
MRPL3, MRPL37, MRPL4, MRPL43, MRPS34, MSLN, MTA2, MTDH, MTMR2, MTRR, MUL1, MYBBP1A, MYC, MYCL, NADK, NAF1, NAT10, NCDN, NCKIPSD, NCLN, NDUFV1, NEURL4, NFIC, NFKBIB, NHERF1,
NIPAL1, NKAIN1, NLE1, NOA1, NOB1, NOC2L, NOC4L, NOL10, NOL9, NOP16, NOP2, NOP56, NOP9, NPEPL1, NPR3, NR2F2, NR2F6, NSFL1C, NSUN5, NUBP2, NUDCD3, OCLN, OGFOD1, OSBPL10, OTUB1,
OTUD3, PABIR1, PABPC4, PABPN1, PALM, PARP2, PAWR, PCBP4, PCSK4, PDSS2, PELP1, PES1, PET117, PEX14, PFAS, PGP, PHB1, PHB2, PIM3, PIP5K1A, PIP5K1C, PITPNM2, PLK2, PLPBP, PLPP2,
POFUT3, POLD2, POLDIP2, POLDIP3, POLG, POLR1B, POLR1E, POLRMT, POM121C, POMGNT1, POMT1, POU4F1, PPAN, PPARGC1B, PPIF, PPP1R12C, PPP2R5D, PPRC1, PRMT5, PRMT7, PROCR, PRODH, PRPSAP1, PSMC1, PSMC2,
PSMD11, PSMD3, PSPC1, PTPRS, PTRH1, PUF60, PUS1, PWP2, PWWP2B, PWWP3A, QTRT2, R3HCC1, R3HDM4, RABGGTA, RABL6, RAD51D, RAE1, RANBP3, RBM42, RCL1, REEP6, RELA, REXO1, REXO2, REXO4,
RGL2, RGS16, RHBDF1, RHOT2, RHPN2, RIOX1, RND1, RNF10, RNF126, RNF187, RNF39, RPAP3, RPL27, RPS27A, RPUSD2, RRAS2, RRP12, RRP1B, RRP9, RRS1, RTN4R, RXRB, SACK1B, SAMD1, SAMD10,
SAP30BP, SARS1, SARS2, SCAMP4, SCAP, SCO2, SCRIB, SEMA6B, SENP3, SEPHS2, SF3A2, SF3B4, SGF29, SH3BP5L, SHB, SIGMAR1, SIX1, SLC19A1, SLC20A2, SLC25A10, SLC25A12, SLC25A13, SLC25A15, SLC25A22, SLC25A25,
SLC25A3, SLC25A43, SLC29A2, SLC35A4, SLC35E4, SLC52A2, SLC5A6, SLC7A6, SLC7A6OS, SLX9, SMO, SMYD2, SMYD5, SNRPN, SNX15, SOCS7, SORBS2, SOX12, SPATA2, SPINDOC, SPPL2B, SRF, SRFBP1, SRM, SRPK1,
SRPRA, SRPRB, SRSF6, STIMATE, STIP1, STK11, SUDS3, SUPV3L1, SYDE1, SYMPK, SYS1, TAF1C, TAF5L, TAF6L, TATDN2, TBC1D10A, TBC1D2, TBL3, TCP1, TEAD4, TECR, TELO2, TENT5B, TFIP11, TFRC,
TGFBRAP1, THEM6, THOP1, TIGAR, TIMM44, TJAP1, TLNRD1, TMEM121, TMEM238, TMEM259, TMEM39B, TMEM64, TNFAIP3, TNFRSF10B, TNK2, TOMM40, TPRN, TPST2, TRAF4, TRAF7, TRIM16, TRIM28, TRIM8, TRIP10, TRIR,
TRMT1, TRMT44, TRMT61A, TRUB1, TSEN54, TSSK6, TTC39C, TUBGCP3, TUT1, TYSND1, UBA1, UBE2O, UBQLN4, UNC45A, UPF1, USP27X, USP36, USP44, USP5, UTP4, VARS2, VPS4A, VPS51, WDR18, WDR4,
WDR46, WDR70, WDR74, WNT7A, WRAP53, WWC1, XAB2, XXYLT1, YARS2, YBX3, YDJC, YKT6, YRDC, ZBTB45, ZDHHC16, ZDHHC23, ZDHHC7, ZDHHC8, ZFPL1, ZIC5, ZMIZ2, ZNF296, ZNF598, ZNF746

Decreased expression (1279):
A4GALT, ABCA5, ABCA9, ABCC3, ABCC9, ABCD1, ABCD2, ABHD18, ABHD2, ABI3, ABLIM3, ABRAXAS2, ACADSB, ACBD5, ACER2, ACKR2, ACOD1, ACOT11, ACOX1, ACOX3, ACP2, ACSF2, ACSL4, ACSS1, ACVR1B,
ADAM17, ADAM33, ADAMDEC1, ADAMTS12, ADAMTS2, ADAMTS4, ADAP2, ADCYAP1R1, ADGB, ADGRD1, ADGRE1, ADIPOR2, ADSS1, AEBP1, AGGF1, AIF1, AIG1, AIM2, AK1, AKIP1, AKNA, AKR1E2, ALCAM, ALDH1L1, ALDH6A1,
ALDOC, ALPK1, ALPK2, AMN1, ANGPTL4, ANGPTL7, ANKH, AOAH, AOC3, AP3S1, APLNR, APOBEC1, APOC1, APOC2, APOE, AQP1, AQP3, ARFGAP3, ARFIP1, ARHGAP15, ARHGAP18, ARHGAP24, ARHGAP25, ARHGAP30, ARHGAP45,
ARHGAP9, ARHGDIB, ARHGEF15, ARHGEF19, ARHGEF25, ARHGEF6, ARID3A, ARL11, ARL5C, ARMCX1, ARMCX2, ARMCX3, ARMCX6, ARNT2, ARRB1, ARRDC3, ARSA, ARSG, AS3MT, ASAH1, ASB2, ASB7, ASGR2, ASPHD2, ATF5,
ATG10, ATOSA, ATOSB, ATP6V0D1, ATP8B1, ATP8B2, ATXN1, AVPR1A, AVPR2, AXIN2, AZIN2, B2M, B3GALNT1, B3GALT5, B3GNT8, B4GALT1, BATF, BATF2, BBLN, BBS2, BBX, BCAM, BCKDHA, BCL2L11, BCL3,
BEAN1, BGN, BIN2, BIRC2, BKGD, BLVRB, BMF, BMI1, BNIP3, BPHL, BRDT, BST2, BTG2, BTK, C10orf105, C12orf75, C19orf12, C19orf85, C1orf162, C1QA, C1QB, C1QC, C1QTNF5, C1QTNF6, C1QTNF7,
C1S, C22orf23, C3orf70, C3orf80, C5, C5AR1, C5orf34, C5orf63, C8orf48, C8orf74, CA2, CA9, CACNA1C, CACNA1F, CACNA2D1, CALHM5, CALHM6, CAMK1D, CAMK2N1, CARD9, CASD1, CASP6, CBFA2T3, CCDC122, CCDC152,
CCDC3, CCDC68, CCDC80, CCDC88B, CCDC90B, CCM2L, CCNG2, CCNI, CCPG1, CCR1, CCR3, CCRL2, CD14, CD180, CD1D, CD200, CD244, CD248, CD274, CD300A, CD300LB, CD33, CD48, CD52, CD53,
CD7, CD83, CD86, CDC42EP4, CDK20, CDYL2, CELA1, CEP15, CEP97, CERCAM, CERK, CFAP300, CFAP68, CFH, CFP, CH25H, CHI3L1, CHL1, CHST1, CHST13, CHST15, CHST7, CIRSR, CLDN2, CLDN5,
CLEC14A, CLEC4D, CLEC4E, CLEC5A, CLEC9A, CLMP, CLN8, CMKLR1, CMTM3, CNPY4, CNRIP1, CNTLN, COG5, COL12A1, COL13A1, COL15A1, COL16A1, COL5A2, COL6A1, COL6A2, COLEC12, COPS2, COPZ2, CORO1A, CPEB1,
CPT1A, CPXM2, CRACR2A, CREB3L2, CREBRF, CREM, CSF1R, CSF2RB, CSF3R, CSGALNACT2, CSMD1, CSPG4, CTBS, CTPS2, CTSC, CTSF, CTSL, CTSO, CUL9, CXADR, CXCL14, CXCR4, CYBB, CYGB, CYP27A1,
CYRIA, CYSLTR1, CYTH1, CYTH4, CYTIP, CYYR1, DCAF6, DCN, DDI2, DDO, DDX43, DENND10, DENND1C, DENND2B, DEPTOR, DES, DHX58, DIPK1A, DMPK, DMTF1, DNAJB4, DNAJB9, DNASE2, DNM1, DNMT3L,
DOCK10, DOCK11, DOCK2, DOK3, DOP1B, DPEP1, DPP4, DPY19L3, DPYS, DRAM1, DRAM2, DRC3, DTX3L, DUSP22, DUSP6, DYNC2LI1, DYRK1B, DZIP1, EBI3, ECI2, ECM1, EDA2R, EEIG2, EFHC1, EGFLAM,
EGLN3, EGR2, EGR3, EHHADH, EID1, EID2, EIF4E3, ELMO1, ELMOD2, EMILIN1, ENAH, ENPEP, ENSA, ENTPD1, EPHB6, EPM2A, ERAP1, ERLEC1, ERP44, ETFRF1, ETNK1, ETV1, EVI2A, EVI2B, EVL,
EYA2, F13A1, FAABTP, FAH, FAM110D, FAM114A1, FAM117A, FAM131A, FAM178B, FAM20A, FAM20C, FAM217B, FAM78B, FAT4, FBLN5, FBP1, FBXL16, FBXO32, FCER1G, FCGR1A, FCHO2, FERMT3, FFAR2, FGD2, FGD4,
FGD5, FGF2, FGFR1, FGGY, FGL2, FGR, FILIP1, FKBP14, FLI1, FLRT3, FLT1, FNBP1, FNDC1, FNIP1, FOXS1, FPGT, FPR2, FRZB, FUCA2, FUNDC1, FUT4, FUT7, FUT8, FXYD1, FXYD6,
FZD1, FZD8, G0S2, GABARAP, GABBR2, GABRD, GAD1, GADD45A, GALM, GALNT1, GALNT18, GALNT6, GAPT, GAS6, GAS7, GATD1, GATM, GBGT1, GCNT1, GCNT4, GDF3, GDF6, GEMIN8, GFRA4, GGT5,
GIMAP1, GJA1, GLB1L, GLI2, GLIPR1, GLIS3, GLRX, GNAI1, GNB4, GNG2, GNPDA2, GOLPH3L, GPBP1L1, GPC3, GPC6, GPM6B, GPR171, GPR173, GPR176, GPR31, GPR34, GPR35, GPR65, GPR84, GPRIN3,
GRAMD1B, GRB10, GREM1, GREM2, GRK3, GSAP, GSDMD, GUCY1A1, GYPC, GZMA, GZMH, HACD4, HBP1, HCAR2, HCK, HCLS1, HDAC1, HDAC9, HDDC3, HDX, HEBP1, HECA, HEPH, HERC6, HEXB,
HEYL, HFE, HGF, HHEX, HHIP, HK3, HMOX1, HOPX, HOXB4, HOXB5, HOXB6, HOXB8, HOXB9, HOXC10, HOXC5, HP, HPGDS, HPN, HPSE, HRH2, HS6ST2, HSD17B11, HSDL2, HTR2A, HTR7,
HTRA3, IBSP, ICOS, IFFO1, IFI27L2, IFI35, IFI44L, IFIH1, IFIT2, IFITM10, IFNAR2, IFT172, IFT25, IFT80, IGFBP3, IGFBP6, IGIP, IGSF6, IKBIP, IKZF1, IL10RA, IL12B, IL12RB1, IL13RA1, IL18,
IL18BP, IL1R1, IL1RN, IL2RG, IL36R, IL6R, ILDR2, INPP5D, INSC, INSL6, INTS6L, IPCEF1, IRAG1, IRAG2, IRAK2, IRAK3, IRF1, IRF7, IRF8, IRF9, ISG15, ISM1, ITFG1, ITGA1, ITGA4,
ITGAE, ITGAL, ITGAM, ITGB3, ITLN1, ITM2C, JPH1, JPH2, KALRN, KANSL1L, KAZN, KBTBD7, KCNA3, KCNAB2, KCNE3, KCNE4, KCNH1, KCNJ10, KCNJ15, KCNJ2, KCNJ8, KCNK13, KCNQ1, KCTD12, KCTD21,
KDM5B, KDM6A, KDM7A, KDR, KHDRBS3, KIAA0040, KIF19, KIFAP3, KIT, KIZ, KLC4, KLHL24, KLHL28, KLHL6, KLRK1, KRT20, KRT23, LAMA2, LAMA4, LAPTM5, LARP6, LAYN, LCP1, LCP2, LDB2,
LEPROT, LGALS3BP, LGALS9, LGMN, LGR6, LIPA, LIPC, LIX1L, LMBR1L, LMBRD1, LMO2, LMOD1, LOC124904660, LONRF3, LOXL3, LPAR4, LPAR5, LRG1, LRIF1, LRMDA, LRP1, LRRC25, LRRC32, LSP1, LST1,
LTB4R, LY6E, LY86, LYN, LZTFL1, MAF, MAFB, MAGED2, MAGEE1, MAGEH1, MAJIN, MAOB, MAP10, MAP1A, MAP2K6, MAP3K5, MAP7D3, MAP9, MAPK3, MAPKAPK3, MARCHF1, MARCHF7, MARK1, MATN2, MCEMP1,
MCOLN2, MCTP1, MCTP2, MEDAG, MEFV, MEIOB, MEOX1, METTL27, MFAP5, MFNG, MGMT, MGST1, MGST2, MICAL1, MIMS2, MINDY2, MMP13, MMP14, MMP19, MMP25, MOB3C, MOK, MOSPD1, MPP2, MR1,
MRAP, MRGPRF, MS4A14, MS4A4A, MSR1, MSRB2, MST1R, MSX1, MTMR11, MTSS1, MTURN, MTUS1, MX1, MXD1, MXD4, MXRA7, MYBPC3, MYCT1, MYO1F, MYO1G, MYO7A, N4BP2L1, NABP1, NAGA, NAGK,
NARF, NATD1, NCF1, NCF2, NCF4, NCKAP1L, NCR1, NDRG1, NEDD9, NEK6, NFAM1, NFE2L2, NGLY1, NHSL2, NIBAN1, NID1, NKD1, NLRC4, NLRC5, NLRP3, NME5, NMI, NMRK1, NNMT, NOD1,
NOL4L, NOSTRIN, NOTUM, NPAS2, NPHP4, NR4A3, NRBP1, NSA2, NSUN3, NT5E, NTPCR, NUCB2, NYNRIN, OAS3, OCIAD2, ODR4, OLFM1, OLFM4, OLFML2A, OLFML2B, OPHN1, OR5A1, OSM, OTULINL, P2RX6,
P2RX7, P2RY12, P2RY13, P4HA1, P4HA2, PAMR1, PAQR7, PARD3B, PARP10, PARP11, PARP14, PARP8, PARP9, PAXX, PBXIP1, PCDH7, PCDHA6, PCDHB14, PCDHB15, PCED1B, PCMTD1, PCMTD2, PCOLCE, PCSK5, PDCD4,
PDE1B, PDE3B, PDE5A, PDE7A, PDE7B, PDE8A, PDE9A, PDGFD, PDGFRB, PDK1, PDK4, PDLIM1, PDLIM4, PDPN, PEA15, PELI2, PENK, PEX3, PFKFB3, PFKFB4, PGF, PGGHG, PGLYRP1, PGM5, PGR,
PHACTR2, PHETA2, PHEX, PHF21A, PHYH, PHYHD1, PI16, PIAS3, PICALM, PIK3AP1, PIK3CG, PIK3R5, PIK3R6, PILRA, PIWIL2, PLA1A, PLA2G7, PLAC8, PLCB2, PLCE1, PLCL1, PLD3, PLD4, PLEK, PLEKHO1,
PLEKHO2, PLGRKT, PLIN4, PLOD1, PLPP3, PLSCR4, PLXDC2, PLXNB3, PLXNC1, PMAIP1, PMP22, PNPLA8, PNRC1, PODN, POLR3GL, POU6F1, PPEF2, PPFIBP2, PPIC, PPM1H, PPP1R14C, PPP1R16B, PPP1R3B, PPP1R3C, PPP1R3D,
PPP3CC, PPT1, PRELID2, PRELP, PRICKLE2, PRIMPOL, PRKAA2, PRKCB, PRKCH, PRKD1, PROK2, PROS1, PRR16, PRR5L, PRRG1, PRRT1, PRUNE2, PRXL2B, PRXL2C, PSD2, PSD3, PSD4, PSMA8, PSMB10, PSMB8,
PSMB9, PSME1, PTAFR, PTGER2, PTGER3, PTGES, PTGIR, PTPN6, PTPN7, PTPRB, PTPRC, PTPRM, PTPRO, PTS, PXYLP1, PYGL, RAB19, RAB27B, RAB36, RAB39A, RAB3D, RAB7B, RADIL, RADX, RAP2C,
RARRES1, RASAL3, RASGRF2, RASGRP3, RASGRP4, RASSF2, RASSF3, RASSF4, RASSF6, RBBP9, RBM43, RBP1, RBP2, RBP7, RBPMS, RC3H2, RCHY1, RECK, REM1, RESF1, RFTN1, RFTN2, RFX8, RGCC, RGL1,
RGL3, RGMA, RGS1, RGS18, RGS2, RGS4, RGS5, RHOJ, RIN2, RIPK3, RIPPLY1, RNASE4, RNASE6, RNASEL, RNF122, RNF135, RNF144A, RNF2, RNF34, RNF43, ROR2, RORB, RORC, RP1L1, RPL29,
RPLP0, RPS18, RPS6KA5, RPS7, RSBN1L, RTL5, RTL6, RTP4, RUNX3, S100A16, S100A9, S1PR1, SAMD13, SAMD14, SAMD15, SAMD3, SAMD9L, SAPCD1, SARDH, SASH3, SBK2, SCAMP5, SCAPER, SCEL, SCFD1,
SCIMP, SCML2, SCP2, SCRN3, SDC2, SDC3, SDCBP, SDK1, SELPLG, SEMA3B, SEMA4A, SEMA4C, SEMA6D, SENP7, SERINC3, SERPINE2, SFXN5, SGK3, SH2D3C, SH3BGRL, SH3BP2, SHC4, SHF, SHISA5, SIGLEC1,
SLA, SLAMF7, SLC13A3, SLC15A3, SLC16A12, SLC16A2, SLC16A3, SLC22A15, SLC22A17, SLC25A36, SLC25A45, SLC2A10, SLC2A13, SLC2A3, SLC2A9, SLC30A4, SLC30A7, SLC35A5, SLC35D3, SLC36A4, SLC37A2, SLC39A8, SLC41A2, SLC41A3, SLC43A1,
SLC5A3, SLC66A3, SLC7A7, SLC8A1, SLCO2A1, SLCO2B1, SLCO3A1, SLCO5A1, SLCO6A1, SLIT2, SLIT3, SLPI, SMC1B, SMIM14, SMPDL3A, SNAPIN, SNCG, SNN, SNX10, SNX20, SNX24, SOCS3, SORBS3, SORD, SOX17,
SOX18, SOX5, SP100, SP3, SPARC, SPATA13, SPATA6, SPEF1, SPEF2, SPEG, SPI1, SPON1, SPP1, SPPL2A, SPRED1, SRPK2, SRR, SSPN, SSTR2, ST3GAL1, ST6GAL1, ST6GALNAC3, ST8SIA4, ST8SIA6, STAT1,
STAT2, STAT3, STC1, STEAP4, STING1, STK17B, STOML1, STOX1, STX12, STXBP3, SUCO, SULF2, SUSD3, SVEP1, SYAP1, SYCP2, SYF2, SYK, SYNE4, SYNPO, SYT13, SYTL2, TACC1, TAL1, TAP1,
TAP2, TAPBP, TAPBPL, TASL, TBC1D32, TBC1D8, TBC1D8B, TBC1D9, TBL1XR1, TBX3, TCEAL3, TCEAL8, TCF7L2, TCIM, TCN2, TCP11L2, TEK, TENM4, TFAP2B, TFEC, TGFB3, TGFBI, THAP2, THBD, THEMIS2,
THRB, THY1, TIFA, TIFAB, TIPE2, TIPE3, TLE6, TLR1, TLR3, TLR6, TLR7, TLR8, TLR9, TM4SF5, TM7SF3, TMCC2, TMEM106A, TMEM119, TMEM140, TMEM154, TMEM156, TMEM167B, TMEM168, TMEM229B, TMEM252,
TMEM263, TMEM273, TMEM37, TMEM45A, TMEM47, TMEM59, TMEM87A, TMEM98, TMTC2, TMX3, TMX4, TNFAIP6, TNFRSF11A, TNFRSF13B, TNFRSF14, TNFRSF1A, TNFSF14, TNFSF4, TNFSF8, TOR1AIP1, TOR3A, TP53INP1, TP53INP2, TPBGL, TPCN1,
TPP1, TRAFD1, TRAPPC2, TRARG1, TREM1, TREML2, TRIB2, TRIM21, TRIML1, TRIP4, TRMT2B, TRPM6, TSGA10, TSHZ2, TSPAN13, TTC12, TTC8, TTLL7, TTYH2, TUSC1, TXNDC15, TXNDC16, TXNIP, TYR, TYROBP,
UBA5, UBA7, UBE2L6, UBE2W, UCHL1, UGGT2, UGP2, UNC13A, UNC45B, UNC93B1, USP18, VASN, VAV1, VAV3, VEGFA, VIPAS39, VLDLR, VSIG4, VSIR, VSTM4, VWF, WAS, WDFY4, WDR19, WDR44,
WDR86, WDSUB1, WLS, WNT2, WSCD1, WTIP, XAF1, XRCC4, YIPF2, YPEL3, YPEL5, YY2, ZBTB26, ZBTB4, ZBTB42, ZC3H11A, ZC3H12D, ZCCHC24, ZDHHC17, ZEB1, ZEB2, ZFAND1, ZFP36, ZFP37, ZFP62,
ZFYVE1, ZHX1, ZKSCAN1, ZKSCAN4, ZKSCAN7, ZMAT1, ZMYND15, ZNF182, ZNF23, ZNF260, ZNF287, ZNF35, ZNF354B, ZNF394, ZNF467, ZNF521, ZNF583, ZNF597, ZNF654, ZNF691, ZNF740, ZNF782, ZNF784, ZNF804A, ZRANB1,
ZSCAN2, ZSCAN21, ZSWIM6, ZUP1

Gene set: GSE137818_3_v_6_brca2_mouse
mouse 4t1 parental (brca wt) untreated bulk rna seq rep strain balbc/j breast brca wt cell line tumor model vs 4t1 cell line brca2 ko bulk rna seq rep strain balbc/j breast (RummaGEO, )
Study: GSE137818
Link: https://rummageo.com/term-search?q=GSE137818
